Organism: Homo sapiens
Source: Enrichr library LINCS L1000 Chem Pert Consensus Sigs
Set type: genes differentially expressed after treatment with a drug or compound
Resource: https://maayanlab.cloud/sigcom-lincs/#/Download

Up-regulated or higher (236):
ABCG1, ABHD4, ADGRG2, ADM, AKR1B10, AKR1C1, AKR1C2, AKR1C3, ALG5, ANK2, ANXA1, ARFGAP3, ARG2, ARHGEF2, ARMCX3, ASNS, ATF3, ATF4, BCAT1, BHLHE41, BNIP3, BNIP3L, CA2, CANX, CAPN6,
CBS, CCNB1IP1, CCPG1, CD163, CD55, CDKN1A, CEBPB, CEBPG, CEMIP, CFH, CHAC1, CHIC2, CHST15, CLGN, CNIH1, COL15A1, COXFA4L2, CREB3L1, CREB3L2, CSGALNACT2, CSTA, CTH, CXCL8, CYP1B1, DAP,
DDIT3, DDIT4, DENND1B, DERL1, DNAJB2, DNAJB9, DNAJC10, DRC9, EDEM1, EGLN3, EIF1, EIF2AK3, EIF2S2, EIF4EBP1, EYA2, FGF2, FGFR1, FICD, FKBP11, FNDC3B, FOXD1, FSCN1, FTH1, FXR1, FZD6,
GABARAPL1, GABRP, GADD45A, GCLM, GFPT1, GNAQ, GOLT1B, GPATCH8, GPM6B, GRB10, GRB7, GTPBP2, HAX1, HBB, HBEGF, HERPUD1, HK2, HMOX1, HSP90B1, HSPA13, HSPA5, HSPA6, HSPA8, HSPA9, IBTK,
IER5, IFNGR1, IFRD1, IFT20, IGFBP5, IL6, INHBE, ITGB4, KCNJ2, KDELR3, KDM3A, KRT14, KRT5, LARP6, LIMCH1, LOX, LOXL2, LPAR1, MAP1B, MAP1LC3B, MB, MBNL2, MCFD2, MOCOS, MSX1,
MTHFD2, MXI1, NANS, NDRG1, NFE2L1, NFIL3, NMRK1, NQO1, NRCAM, NRN1, NTRK2, NUCB2, NUPR1, OGFRL1, OSER1, P4HA1, P4HA2, PADI2, PAN2, PCK2, PDE4DIP, PELO, PFKFB3, PHGDH, PHLDA1,
PIP, PIR, PJA2, PLCB1, PLPP3, PMAIP1, POPDC3, PPP1R15A, PROM1, PRR4, PSAT1, PSPH, PTX3, PYCR1, RCAN1, RCN1, RELB, RGS10, RIOK3, RND3, RPS6KA2, RSL24D1, S100P, SCRG1, SEC24D,
SEC61G, SEC63, SEL1L, SERINC1, SERP1, SERPINH1, SGCE, SH3BGR, SHMT2, SLC1A4, SLC1A5, SLC2A1, SLC33A1, SLC35B1, SLC38A1, SLC39A14, SLC3A2, SLC7A1, SLC7A11, SLC7A5, SMOX, SORBS2, SQSTM1, SRPRB, SSPN,
ST18, STC1, STC2, TCEA1, TES, TFG, TGFA, TGFBI, TMEM268, TMEM39A, TMEM45A, TNFAIP6, TNFRSF10B, TNIP1, TPBG, TRIB3, TRIM16, TSC22D3, TTLL7, TTN, TUBB2B, TXNRD1, UAP1, UCHL1, UFM1,
UGDH, VEGFA, VLDLR, WIPI1, WNT5B, WWOX, XBP1, XPOT, ZCCHC8, ZFAND1, ZIC1

Down-regulated or lower (247):
ABCD3, ABHD17A, ADA, ADARB1, ADGRA3, ADH1B, AEBP1, AHNAK2, AKAP7, ALDH1B1, ALDH3A2, ANAPC15, ANXA4, AOC3, APEH, APMAP, APOH, AREG, ARHGDIB, ASF1B, ATP5F1D, AURKAIP1, B4GAT1, BAZ1A, BCAP31,
BCHE, BIRC5, BSG, BST2, BUB1, C7, CALD1, CAMK2N1, CAPZB, CCDC85B, CCNA2, CCNB1, CCND3, CCNF, CDA, CDC25A, CDCA3, CDK1, CENPE, CENPF, CEP55, CGA, CHRDL1, CILP, CKB,
CKS2, CLUH, CNNM3, COL18A1, COLEC12, CPS1, CROT, CRYBG1, CTSV, CXADR, CXCL14, DBI, DCXR, DDX39A, DEFB1, DHRS11, DIO1, DLGAP5, DPYSL3, DTL, EBP, EGR3, EIF4G1, ELAC2, EMP2,
ENC1, EPB41L4B, ERBB2, EREG, ESPL1, F12, F2R, FABP1, FAM3C, FASN, FBLN1, FEN1, FERMT1, FGFR3, FUS, FXYD2, GALNT11, GBP1, GEMIN4, GINS1, GINS2, GPD1L, GPNMB, GPX3, GRWD1,
GSTM3, GTF2I, GTSE1, HELLS, HERC5, HMG20B, HMGB1, HMGB3, HMMR, HNRNPAB, HOPX, HPGD, ICMT, IFIT1, IMPA2, ISG15, JADE2, JPT1, KANK1, KANK2, KIAA0930, KIF20A, KPNA2, LAGE3, LAMP5,
LAPTM4B, LGALS3BP, LIG1, LMNB2, LPCAT1, MARCKSL1, MCM10, MCM3, MCM4, MCM6, MCOLN1, MEIS1, MKI67, MRPL12, MRPL16, MSL1, MTCH2, MXRA5, MYBL2, MYCBP, MYD88, MYH10, NAA15, NAT1, NCAPH,
NEK2, NPY, NR2F6, NRGN, NTS, NUSAP1, NYNRIN, OIP5, PA2G4, PAFAH1B3, PBK, PBX3, PCLAF, PCNA, PCYOX1, PDZK1, PHACTR1, PIK3C2B, PIP4K2B, PLEKHJ1, PLK1, PLXNB1, PMEL, POLE2, POLR2L,
POLR3K, PPIF, PPP2R1B, PRC1, PRKAR2B, PRSS23, PTTG1, QDPR, QPRT, RAMP1, RAP2C, RARRES2, RBP4, REG3A, RGS2, RNF128, RPS6KA1, RRM2, RUSC1, SELENOP, SERPING1, SFRP1, SHCBP1, SLC19A1, SLC1A1,
SLC25A1, SLC25A10, SLC37A4, SLC3A1, SMARCD2, SNRNP25, SORD, SOX4, SP110, SPINK2, SPON1, SPON2, SRM, SRPX, SRSF1, ST6GAL1, STMN1, STUB1, TACC3, TARBP1, TCL1A, TFAM, THOP1, TIAM1, TIMELESS,
TIMM13, TIMM22, TKTL1, TM7SF2, TMEM14A, TMEM158, TMEM164, TOP2A, TPX2, TRIP13, TTC39A, TUBB, TUBB3, TUBB4B, TYRP1, UBE2S, UBL5, UNG, UQCR10, VAV1, ZFP36L2, ZWINT

Gene list: AG-592
